PF-04620110
Homo sapiens, Harmonizome dataset DeepCoverMOA Drug Mechanisms of Action

Link: https://pubchem.ncbi.nlm.nih.gov/compound/46926360
Set type: drug perturbation
Association: gene-small molecule associations by differential expression of gene following small molecule perturbation
Measurement: protein expression by mass spectrometry

High expression (99):
- NAV2 (neuron navigator 2)
- CACNA1E (calcium voltage-gated channel subunit alpha1 E)
- FAT4 (FAT atypical cadherin 4)
- STARD4 (StAR related lipid transfer domain containing 4)
- DSCAM (DS cell adhesion molecule)
- LYST (lysosomal trafficking regulator)
- BAK1 (BCL2 antagonist/killer 1)
- OPHN1 (oligophrenin 1)
- EXPH5 (exophilin 5)
- ENTREP3 (endosomal transmembrane epsin interactor 3)
- TFPI (tissue factor pathway inhibitor)
- ZNF35 (zinc finger protein 35)
- CYBA (cytochrome b-245 alpha chain)
- MGA (MAX dimerization protein MGA)
- BOK (BCL2 family apoptosis regulator BOK)
- UCHL5 (ubiquitin C-terminal hydrolase L5)
- GPBP1L1 (GC-rich promoter binding protein 1 like 1)
- GEMIN7 (gem nuclear organelle associated protein 7)
- ADGRV1 (adhesion G protein-coupled receptor V1)
- HNRNPA1 (heterogeneous nuclear ribonucleoprotein A1)
- ZNF692 (zinc finger protein 692)
- DENND5A (DENN domain containing 5A)
- FKTN (fukutin)
- ADGRF1 (adhesion G protein-coupled receptor F1)
- KDELR2 (KDEL endoplasmic reticulum protein retention receptor 2)
- CCDC167 (coiled-coil domain containing 167)
- DMWD (DM1 locus, WD repeat containing)
- ZNF799 (zinc finger protein 799)
- UBE2G2 (ubiquitin conjugating enzyme E2 G2)
- PAH (phenylalanine hydroxylase)
- TRAPPC6A (trafficking protein particle complex subunit 6A)
- INPP5K (inositol polyphosphate-5-phosphatase K)
- LGALSL (galectin like)
- MYH15 (myosin heavy chain 15)
- C19orf47 (chromosome 19 open reading frame 47)
- RPS27A (ribosomal protein S27a)
- SLC7A2 (solute carrier family 7 member 2)
- CCDC112 (coiled-coil domain containing 112)
- RPL15 (ribosomal protein L15)
- PBLD (phenazine biosynthesis like protein domain containing)
- NEIL1 (nei like DNA glycosylase 1)
- HIPK1 (homeodomain interacting protein kinase 1)
- EIF5A2 (eukaryotic translation initiation factor 5A2)
- GNG5 (G protein subunit gamma 5)
- CKM (creatine kinase, M-type)
- RPL37 (ribosomal protein L37)
- ABCF1 (ATP binding cassette subfamily F member 1)
- ANKRD20A4P (ankyrin repeat domain 20 family member A4, pseudogene)
- MTMR8 (myotubularin related protein 8)
- MAP3K1 (mitogen-activated protein kinase kinase kinase 1)
- DPY19L2 (dpy-19 like 2)
- ZNF7 (zinc finger protein 7)
- TMBIM6 (transmembrane BAX inhibitor motif containing 6)
- TEX15 (testis expressed 15, meiosis and synapsis associated)
- KIAA1586 (KIAA1586)
- ALDH1A2 (aldehyde dehydrogenase 1 family member A2)
- NFKBIE (NFKB inhibitor epsilon)
- MED8 (mediator complex subunit 8)
- PET100 (PET100 cytochrome c oxidase chaperone)
- PSMD4 (proteasome 26S subunit ubiquitin receptor, non-ATPase 4)
- ARPP19 (cAMP regulated phosphoprotein 19)
- TRO (trophinin)
- HNRNPU (heterogeneous nuclear ribonucleoprotein U)
- CFAP58 (cilia and flagella associated protein 58)
- SULF2 (sulfatase 2)
- RARA (retinoic acid receptor alpha)
- SAXO6 (stabilizer of axonemal microtubules 6)
- IER5L (immediate early response 5 like)
- TBC1D12 (TBC1 domain family member 12)
- NHP2 (NHP2 ribonucleoprotein)
- GCAT (glycine C-acetyltransferase)
- KMT2B (lysine methyltransferase 2B)
- HSD11B2 (hydroxysteroid 11-beta dehydrogenase 2)
- AARS1 (alanyl-tRNA synthetase 1)
- PPT2 (palmitoyl-protein thioesterase 2)
- DNPEP (aspartyl aminopeptidase)
- MTA1 (metastasis associated 1)
- PRMT6 (protein arginine methyltransferase 6)
- BTBD1 (BTB domain containing 1)
- POLR2L (RNA polymerase II, I and III subunit L)
- ATP13A2 (ATPase cation transporting 13A2)
- MRM2 (mitochondrial rRNA methyltransferase 2)
- ALDH1A3 (aldehyde dehydrogenase 1 family member A3)
- SEPTIN4 (septin 4)
- PGRMC1 (progesterone receptor membrane component 1)
- METTL8 (methyltransferase 8, tRNA N3-cytidine)
- RPS4Y1 (ribosomal protein S4 Y-linked 1)
- HRH1 (histamine receptor H1)
- ESAM (endothelial cell adhesion molecule)
- NEB (nebulin)
- H3C1 (H3 clustered histone 1)
- RARG (retinoic acid receptor gamma)
- NFYA (nuclear transcription factor Y subunit alpha)
- DPYSL5 (dihydropyrimidinase like 5)
- ELOC (elongin C)
- ELF4 (E74 like ETS transcription factor 4)
- RCAN1 (regulator of calcineurin 1)
- AVEN (apoptosis and caspase activation inhibitor)
- CCDC158 (coiled-coil domain containing 158)

Low expression (100):
ZSCAN32, PEX7, AZGP1, PIP, VAV1, ECM1, SBSN, PDE7A, MT1X, RPL35, SERF2, ATP8B2, LRRK1, CCAR2, ZBTB17, LARP6, PLIN2, SLC39A8, MYH7B, TUBAL3, CBR3, FBXO44, KSR2, PIM1, PGGHG,
DUOX1, ZNF337, OSBPL1A, NOL12, ZNF524, PML, PPARD, RNFT2, SOX12, PTK6, TTLL4, DCBLD1, TMEM64, SMPD1, ALG6, FITM2, BMP1, TMEM97, FGF2, CYP2U1, POF1B, ABAT, MATR3, HSPA8, PRMT2IP,
ZNF367, SLC67A1, YOD1, PTPRB, CHST3, FBF1, PTTG1IP, CPAP, TFAP4, USP46, CAMKMT, MIGA2, TMEM51, CENPT, ETNK2, REX1BD, FN1, PPP1R2B, SLC6A8, SLC45A4, ATXN1L, FRK, OTUD5, MED12L, CCDC66,
IGFBP5, SPATA2L, EEIG2, INPP5E, TMEM134, RPGR, S100A14, TMEM120A, DMD, APOBEC3G, F13A1, INPP5B, SPHK2, ASTE1, HAL, MTUS2, CBX7, ZNF320, MRPL57, PGK2, TOB2, SDHAF4, TMEM41A, DNAJB2, FXR1
